# Ouabain (Octahydrate)_Hs 766T

Organism: Homo sapiens
Source: Harmonizome dataset Tahoe Therapeutics Tahoe 100M Perturbation Atlas
Set type: drug perturbation
Association: gene-drug perturbation associations by differential expression of gene following drug perturbation
Measurement: gene expression by RNA-seq

Ouabain (Octahydrate) perturbation in Hs 766T cell line (Tahoe Therapeutics)

Increased expression (100):
FNIP1, SQSTM1, JMJD1C, TOP1, ABL2, SNAPC1, ARFGEF2, ARRDC3, SPAG9, CAMK2D, HIVEP1, NFAT5, GLS2, ASH1L, NUP58, ASAP1, ZNF217, RLF, RAB7A, RBM39, NIPBL, PICALM, OGA, KDM6A, USP9X,
CRY1, RICTOR, CPNE8, PTK2, APP, WDR26, HDAC9, MBNL1, DSCAM, OSBPL8, AFF4, ARL8B, MED13, RB1CC1, TRPM7, FRMD5, ERBIN, ZFAND3, EP300, ZC3HAV1, TSC22D2, SLMAP, PPP6R3, NFKB1, UBR5,
WAC, NF1, OSBPL3, LRPPRC, SLC5A3, KDM3A, FBXW7, CCNL1, ANKRD12, ATP6V1C1, UVRAG, PUM2, ZNFX1, ARHGAP26, TRIP12, RABGAP1, UBR4, MCL1, CPEB2, NPTN, RLIM, LAMP2, HBP1, RPS6KA3, DOCK4,
PRRC2C, MKLN1, ARL5B, ATP13A3, CLTC, TANK, MICU1, PER1, FAM91A1, ZC3H11A, MICAL2, RAB22A, AVL9, ATF6, PPP1R15A, NFATC2, ANKHD1, HIVEP2, NCKAP1, MCTP1, CNOT4, YTHDC1, ANKRD28, GPCPD1, ZNF609

Decreased expression (100):
- FLNB (filamin B)
- MTSS1 (MTSS I-BAR domain containing 1)
- CD55 (CD55 molecule (Cromer blood group))
- TIMP3 (TIMP metallopeptidase inhibitor 3)
- IL1RAPL1 (interleukin 1 receptor accessory protein like 1)
- MT2A (metallothionein 2A)
- TMSB10 (thymosin beta 10)
- SLC35F3 (solute carrier family 35 member F3)
- GAPDH (glyceraldehyde-3-phosphate dehydrogenase)
- HSP90B1 (heat shock protein 90 beta family member 1)
- NDRG1 (N-myc downstream regulated 1)
- PSD3 (pleckstrin and Sec7 domain containing 3)
- RPS6 (ribosomal protein S6)
- RAI14 (retinoic acid induced 14)
- GPRC5A (G protein-coupled receptor class C group 5 member A)
- MYOF (myoferlin)
- PTMA (prothymosin alpha)
- S100A10 (S100 calcium binding protein A10)
- ITGA2 (integrin subunit alpha 2)
- LRRFIP1 (LRR binding FLII interacting protein 1)
- RPS8 (ribosomal protein S8)
- B2M (beta-2-microglobulin)
- PHLDB2 (pleckstrin homology like domain family B member 2)
- SQLE (squalene epoxidase)
- EZR (ezrin)
- RPS21 (ribosomal protein S21)
- HM13 (histocompatibility minor 13)
- LMNA (lamin A/C)
- ANXA2 (annexin A2)
- PDLIM5 (PDZ and LIM domain 5)
- HSPG2 (heparan sulfate proteoglycan 2)
- LMO7 (LIM domain 7)
- SULF1 (sulfatase 1)
- RPS3 (ribosomal protein S3)
- ADAMTS16 (ADAM metallopeptidase with thrombospondin type 1 motif 16)
- RPL11 (ribosomal protein L11)
- DOCK5 (dedicator of cytokinesis 5)
- RPLP2 (ribosomal protein lateral stalk subunit P2)
- TGM2 (transglutaminase 2)
- EPB41L1 (erythrocyte membrane protein band 4.1 like 1)
- MEF2A (myocyte enhancer factor 2A)
- CLU (clusterin)
- ATP2B4 (ATPase plasma membrane Ca2+ transporting 4)
- OSMR (oncostatin M receptor)
- RPS13 (ribosomal protein S13)
- RPS19 (ribosomal protein S19)
- IFITM3 (interferon induced transmembrane protein 3)
- EFNA5 (ephrin A5)
- S100A9 (S100 calcium binding protein A9)
- ALCAM (activated leukocyte cell adhesion molecule)
- HIVEP3 (HIVEP zinc finger 3)
- KCNK1 (potassium two pore domain channel subfamily K member 1)
- FOXO1 (forkhead box O1)
- PLAT (plasminogen activator, tissue type)
- SCD (stearoyl-CoA desaturase)
- FTL (ferritin light chain)
- ACTN4 (actinin alpha 4)
- AMOTL1 (angiomotin like 1)
- PALLD (palladin, cytoskeletal associated protein)
- PLS3 (plastin 3)
- ST3GAL6 (ST3 beta-galactoside alpha-2,3-sialyltransferase 6)
- EMP1 (epithelial membrane protein 1)
- RPL37 (ribosomal protein L37)
- S100A2 (S100 calcium binding protein A2)
- MECOM (MDS1 and EVI1 complex locus)
- RPL23 (ribosomal protein L23)
- S100A11 (S100 calcium binding protein A11)
- SMYD3 (SET and MYND domain containing 3)
- RPL35A (ribosomal protein L35a)
- GPRC5B (G protein-coupled receptor class C group 5 member B)
- RPLP1 (ribosomal protein lateral stalk subunit P1)
- TRIO (trio Rho guanine nucleotide exchange factor)
- BLCAP (BLCAP apoptosis inducing factor)
- S100A6 (S100 calcium binding protein A6)
- GNAS (GNAS complex locus)
- RPL8 (ribosomal protein L8)
- TNS3 (tensin 3)
- RPS25 (ribosomal protein S25)
- ENO1 (enolase 1)
- RAD51B (RAD51 paralog B)
- RABGAP1L (RAB GTPase activating protein 1 like)
- PSMA7 (proteasome 20S subunit alpha 7)
- ZMIZ1 (zinc finger MIZ-type containing 1)
- AKAP13 (A-kinase anchoring protein 13)
- FN1 (fibronectin 1)
- POTEF (POTE ankyrin domain family member F)
- MSN (moesin)
- EIF2S2 (eukaryotic translation initiation factor 2 subunit beta)
- ERC2 (ELKS/RAB6-interacting/CAST family member 2)
- IFITM1 (interferon induced transmembrane protein 1)
- NCOR2 (nuclear receptor corepressor 2)
- DHRS3 (dehydrogenase/reductase 3)
- RPL37A (ribosomal protein L37a)
- GRB10 (growth factor receptor bound protein 10)
- AKAP9 (A-kinase anchoring protein 9)
- RPL34 (ribosomal protein L34)
- RPS27A (ribosomal protein S27a)
- TPT1 (tumor protein, translationally-controlled 1)
- TPM4 (tropomyosin 4)
- SH3BGRL3 (SH3 domain binding glutamate rich protein like 3)
